# MAP3K14 knockdown 96h HEPG2

Organism: Homo sapiens
Source: Enrichr library L1000 Kinase and GPCR Perturbations
Set type: genes differentially expressed after knockdown, knockout, mutation or overexpression of the named gene
Resource: https://clue.io/

Up-regulated or higher (300):
AAK1, ADAM20, ADAM22, ADAMTS6, ADCY2, ADGRB3, AFG2B, AKAP8, ALX3, ANKRD34C, ANP32CP, APBB3, APOE, ARHGEF15, ASCL3, ASIC2, ASTN1, ATP4A, ATXN3L, B3GALT5, BAIAP2, BCL7A, BMP3, BPY2, BRSK2,
BSN, BTN2A3P, C2CD2L, CA7, CAB39L, CACNG2, CAMK1G, CAMK2A, CAPN10, CBR3, CCDC121, CCDC177, CCDC33, CCDC7, CCZ1, CDK20, CEP250, CFAP44, CFAP46, CFAP74, CHD5, CHRNB3, COPS2, CRHR2, CRYBA4,
DENND6B, DGCR8, DIPK2B, DLG2, DLGAP2, DMC1, DMPK, DNAH17, DNAH2, DOCK6, DOP1B, DOT1L, DTX3, DUSP21, EDA, EDC3, EDRF1, EFNA2, ELK1, EMX1, EPCIP, EPHA5, EPS15L1, ESS2, FAIM2,
FAM174B, FBXL18, FBXO41, FEZF2, FGF21, FGFR2, FSHR, G6PC2, GABRA4, GABRQ, GAD2, GADD45A, GALR1, GAS8-AS1, GCM1, GJB3, GNAO1, GPR137, GPR22, GPR3, GPR50, GPR75, GRIA3, GRIK1, GRM3,
GRM7, GSN-AS1, GUCY1B2, H3C6, HCG4B, HDGFL3, HPCAL4, HSD3B1, HTR1E, IDH3A, IGSF9B, IL23A, IL36A, INE1, INTS14, INTS15, INVS, IQCK, IRF2BP1, ITPKC, ITSN2, IVD, KCNC1, KCNJ5, KCNJ6,
KHDRBS2, KIF17, KIR2DL3, KIR3DX1, KISS1, KLHL18, KLHL35, KLK15, KRT38, LARGE1, LOC100093698, LOC100130331, LOC100272228, LOC729799, LOC730227, LOC79015, LRRC1, LRRC37BP1, LY6G5C, LZTS1, MADD, MAGEA8, MAGI1, MAPK8, MAPRE3,
MAU2, MC2R, MC5R, MCHR1, MCPH1, MGC2752, MIER2, MOK, MRPS11, MTFR1, MTHFSD, MTUS2, MYH14, MYO7A, NCBP1, NCK1, NDUFS3, NEURL1, NFKB2, NHERF4, NMBR, NR2E1, NR5A1, NRG2, NUP160,
OR2B6, OR2S2, OR7A10, OR7E19P, PACC1, PCDHB6, PCDHGA1, PCDHGC3, PDE6A, PFKFB2, PI4KA, PKNOX1, PLA2G6, PMCHL1, POLM, POLR1HASP, PPARD, PPIEL, PRICKLE3, PRKAR1B, PRKN, PRO2964, PRPH2, PRY, PSG1,
PTK2B, RAD51, RAD54L2, RASGRF1, RBM12B-AS1, RBM26, RBM48, RBM4B, RBM6, REL, RENBP, REPS1, RIMS2, RLBP1, RNF39, RORB, RPS6KA6, RRN3P1, RRP8, RS1, SAMD4B, SBNO1, SCAND2P, SCN2A, SCN3B,
SH3GL3, SIK2, SIKE1, SIN3B, SIRT4, SLC22A13, SLC2A11, SLC4A3, SLC6A2, SLC6A5, SLC7A4, SLC9A2, SMG6, SMG7, SMNDC1, SOX2, SPICE1, SPIN2A, SPPL2B, SPTBN5, ST20, ST3GAL4, STXBP5L, SUPT7L, SYMPK,
SYT13, TAAR5, TACR1, TAF11, TAF1C, TAF4B, TAOK2, TAPT1, TARS2, TAS2R13, TAS2R7, TBR1, TDRD1, TET3, TEX41, TFEB, THRB, TJAP1, TMEM151B, TMLHE, TNNI3K, TRAP1, TRIM3, TRIM62, TTC22,
TTLL5, TUBAL3, UBE3A, UBQLN2, UBR2, ULK4, UPF1, URB1, VAV2, VPS50, VPS53, ZNF175, ZNF221, ZNF235, ZNF324, ZNF473, ZNF536, ZNF550, ZNF576, ZNF614, ZNF668, ZNF695, ZNF749, ZNF79, ZSCAN12

Down-regulated or lower (300):
POLR2A, ALG6, ADRB3, SEMA3F, DHODH, PAX8, CALU, SYT12, HEATR3, ITSN1, SLC18A3, IPO9, PRKACG, GPR32, HDAC3, OPA1, TEX13A, KRT3, NKTR, ANAPC13, HFE, PSORS1C1, BRF1, ZNF208, RPL30,
ATP1B4, KLHL1, SLC52A1, PDCD1, SCAND1, S1PR2, IPO8, RREB1, LOC100129648, SPAG11A, UBOX5, HNRNPDL, MUC8, EEF1E1, NUP188, SLC6A11, MAN1A2, DGKE, MBL1P, GYPB, HS3ST3B1, RPS18, CFAP410, EBF2, HEXA-AS1,
SORBS1, PCYT1B, SEMA6B, MMP24, DYNC2I1, TUFM, ZFR2, AKAP4, FAM66D, SLC12A4, EPO, BFSP2, SLC16A8, GYPE, CCHCR1, ZMYM6, RPL27, IRGC, PNPLA2, ERGIC3, GET1, ARL4D, TMEM186, TRBV10-2, MC3R,
IFT25, ERP44, HEMK2, EEF2KMT, CPNE1, MIIP, SPTB, AP4S1, TRAV8-3, MED8, RPS13, TBC1D5, APC2, LHX5, AMOT, IDH1, SLC13A2, VRTN, ARL6IP4, RPS12, LMF2, LCAT, PAX3, MIA2, EVC,
ADRA1A, XPNPEP1, LLPH, H2BC15, AP3B1, NMT1, SEL1L, KSR1, ZBP1, KCNA10, MUC3B, CXCR3, SLC25A16, CYP2A7P1, POM121L2, TBX4, RHEB, RHCE, GPR39, RHD, HGC6.3, NEU2, DNAAF8, FUT5, C1orf35,
ADRA1D, DPM2, PES1, ZNF696, TCTN3, RPL41, CDKN2A-AS1, MON2, CAPN11, INSRR, NKX6-1, TMED10, GPR25, COPZ1, UCN, HCFC1, TPR, VWA7, HTR7, AMELY, APEX1, HNRNPD, DCAKD, RNF2, TLX1,
CRYBB2, TBL1Y, NAGLU, TMEM143, NENF, APAF1, PDX1, PSPN, PSMB5, DCAF1, ST3GAL2, KCNC2, FOXC2, MLEC, KRT8, LINC01558, PPP2R3C, TPSG1, NUP93, ADGRB1, LOC440792, RBBP9, DGKQ, DICER1, GIPR,
ATXN7L1, RPL23A, RPS27, GOSR2, ADAMTS7, LPAL2, RPN1, SPTA1, TNK2, EBNA1BP2, C14ORF56, SHMT1, ZPR1P1, NPHS1, VSX1, OCLM, ELP6, WDR77, CES1P1, NOP14-AS1, KRT19P2, OPRD1, HCN2, UROD, SGCD,
RPS6, GDF15, RPS19, USP24, LOC79999, DNM1, PARP1, NGB, ID2B, PLSCR1, TRIM10, ST8SIA2, ADAMTS13, LOC100134713, WNT16, NECTIN1, MTHFR, FBXO7, TSPO2, KCNQ4, SLC66A3, RPS3A, RXYLT1, PEG10, GYPA,
ARMCX4, PTGER3, CHRNA4, AOC4P, ITGB3, KLF12, SCIN, B4GALT2, WFDC8, CNOT9, FCN2, SLC26A1, BTBD7, MED18, NDUFAF5, PIN1P1, NME1, MAGEB3, GSTCD, OR2H2, SSR1, ALG3, LARP7, P2RX3, JPH2,
RPS24, RASSF7, EEF1A1, BCL2L10, ATF6, CSF2, PDIA5, BLVRA, RPS15A, SEMA3D, NTN3, DMAC2L, MATN4, HSPB2, LOC220077, USO1, OSM, CHMP4A, C1GALT1C1, LMAN2, LOC100294145, TIMM17B, RPL7A, RPL7, PRLH,
LSM14B, FOXE3, TBL2, CINP, CLCN1, FN1, CRACDL, CEMP1, DUSP3, CENPO, HUNK, KEL, SPAG7, SLC35B1, GLI3, LOC644450, KCNAB3, VAMP4, ESPN, CHRNB2, TPM1, INPP5J, EMC9, IFNAR2, PRDM16
